Gene list: A549 PANOBINOSTAT 1ΜM 24H
Species: Homo sapiens
Database: Enrichr library Sciplex Drug Perturbation Signatures 2025
Set type: genes differentially expressed after treatment with a drug or compound
Resource: https://jaspar.elixir.no/

Up-regulated or higher (499):
AAMDC, ABCA7, ABCB9, ABHD17B, ABHD18, ABTB2, ACACA, ACLY, ACSBG1, ACSL3, ACSL4, ACSS2, ACTG1, ADAM10, ADIPOR2, AFTPH, AHNAK2, AKAP11, AKAP13, AKAP9, AKR1B1, ALDOC, ANKRD12, AP2A1, AP3S1,
APLP2, AQR, AREG, ARHGAP9, ARIH2, ARL6IP1, ARMC9, ATG2A, ATG4B, ATG7, ATP1A3, ATP1B2, ATP6AP2, ATP6V0A1, ATP6V0D1, ATP6V1A, ATP6V1D, ATP6V1H, ATP7A, BAIAP2, BASP1, BBS9, BCAM, BCAS3, BICDL1,
BIRC3, BLTP1, BMERB1, BRI3BP, BSG, CAB39, CACUL1, CADM1, CALM1, CALN1, CALR, CALU, CAMKMT, CAVIN1, CBFA2T2, CCDC148, CCDC57, CCDC88A, CCN2, CCNYL1, CCSER2, CD46, CD81, CEACAM20, CEP290,
CERS6, CFAP36, CGREF1, CHD1, CHKA, CLASRP, CLEC16A, CLPTM1, CLU, CNKSR3, COG5, COL23A1, COL26A1, COPA, CORO1B, CORO1C, COTL1, COX6A1, CPEB4, CPM, CRIM1, CRISPLD2, CSNK1G1, CTSD, CYP4F2,
CYTH3, DAAM1, DAD1, DBI, DCAF10, DCAF7, DCBLD2, DCXR, DDX50, DENR, DFFA, DHCR24, DHCR7, DHRS2, DHX34, DHX8, DIAPH1, DLGAP3, DNAH12, DNAH3, DNAJA1, DNAJB1, DNAJC1, DNM3, DOCK4,
DPM1, DPYSL2, DZANK1, EDA, EEF2, EEFSEC, EGFL7, EHD1, EIF4A3, EIF5B, ELL2, EMC3, ENTREP2, EPB41L5, ERBB4, ERGIC2, ERN1, ERP44, ETV7, EXOC6B, EXT1, EXTL3, FAM13B, FAM234A, FASN,
FDFT1, FKBP14, FLNA, FLNB, FMN1, FOXK2, FRMD4A, FRMD5, FRYL, FTCD, GABRB3, GCAT, GCLC, GDE1, GLS2, GLYR1, GM2A, GMCL1, GNG7, GOLGA4, GOLGB1, GOLM2, GPRC5A, GRB2, GRIPAP1,
GSK3B, GTF2H3, H1-0, H2AC6, H2BC5, H3-3B, H4C8, HADHB, HECTD4, HELZ, HERC1, HERC4, HIP1, HIVEP3, HLTF, HMGCR, HMGCS1, HPS5, HSD17B11, HSD17B12, HSP90AA1, HSP90B1, HSPA4, HYCC2, ID2,
IDH1, IDI1, IFT172, IGF2R, IMMP2L, INPP5K, INSIG1, IQGAP1, ITM2C, ITPR2, JARID2, JPT1, KANK2, KATNBL1, KCNAB1, KCNN2, KDM5A, KDM5B, KHDRBS1, KIDINS220, KLHL13, KLHL25, KLHL28, KMT2C, KNTC1,
KRT19, KTN1, LACTB, LAMP2, LCOR, LDAF1, LDLR, LGMN, LIMA1, LMBR1, LMTK3, LOC112694756, LONP2, LPCAT3, LPIN1, LRPAP1, LRPPRC, LYST, MACROD2, MAD1L1, MAGT1, MAP3K3, MAPK8, MARCHF6, MAX,
METAP2, MFSD11, MFSD12, MFSD8, MIA3, MICU1, MLEC, MLXIPL, MMAB, MORF4L1, MPP2, MROH1, MT2A, MTMR14, MUSK, MVD, MYCBP2, MYH14, MYO9A, MYO9B, NARS2, NBEAL1, NDUFA2, NEDD4L, NEK1,
NHERF1, NME7, NOL10, NOSIP, NOVA2, NPC1, NPTN, NR1H4, NR6A1, NREP, NUCB1, NXN, OAZ1, ORC4, OSBPL8, P4HA1, P4HB, PARP16, PCBP3, PCLO, PCNX4, PCYOX1, PEG10, PHB1, PHF14,
PIGL, PIK3C2A, PIKFYVE, PIP5K1A, PITRM1, PKM, PLD3, PLEKHB2, PNPLA2, POLR2A, POLR2L, PPARD, PPFIA1, PPM1E, PPM1G, PPP1R13B, PPP6R3, PRDX1, PRKN, PRUNE2, PSMD2, PSME4, PTEN, PTGES2, PTPN1,
R3HCC1, RAB11FIP1, RAB3B, RABEP1, RABGAP1, RAD51B, RALGAPA2, RALY, RARS1, RB1CC1, RBBP6, RBM6, RDX, REEP6, REPS1, RERE, RHBDD1, RHOA, RNF216, RNF24, RNFT2, RNGTT, RORA, RPL18, RPL28,
RPL3L, RPLP0, RPS2, RPS5, RTN3, RUVBL2, RYBP, SAMD12, SAMD4B, SBNO1, SCARB1, SCART1, SCD, SCGB1D1, SCYL1, SCYL2, SECISBP2L, SEL1L, SELENOI, SENP5, SEPTIN10, SERPINB1, SERPINB9, SERPINE1, SERTAD2,
SETX, SEZ6L2, SFTPA2, SGPL1, SH2D4B, SIN3A, SIRT2, SKAP2, SLC25A16, SLC25A21, SLC2A3, SLC2A6, SLC30A9, SLC31A1, SLC35D4, SLC35F5, SLC36A1, SLC38A12, SLC38A2, SLC9A1, SMYD3, SNX29, SOAT1, SORBS1, SPAG9,
SPAST, SPATA17, SPIDR, SPTAN1, SQLE, SQSTM1, SREBF1, SREBF2, SRP54, SRPK2, SRRM3, SSBP2, STAT1, STAT3, STAU1, STC1, STK38L, STX8, STYXL1, SUFU, SUPT5H, SYAP1, SYT1, SYT12, SYTL2,
TAMM41, TANC2, TAOK3, TASP1, TBC1D16, TCN2, TENM1, TENT4B, TEX14, TFPI2, THADA, TLN2, TM7SF2, TMBIM6, TMEM135, TMEM184B, TMEM41B, TMPRSS9, TMTC2, TMTC3, TNFRSF10B, TNFRSF10D, TNKS, TNRC6C, TOM1L2,
TOR1AIP2, TPI1, TPM3, TRAPPC1, TRAPPC9, TSPAN9, TTC1, TUBA1A, TXNIP, TYW1B, UBA1, UBAP2, UBB, UBE2H, UBE4A, UBL4A, UBR3, USP15, USP32, USP49, USP8, USP9X, VCL, VDAC2, VMP1,
VPS53, VRK3, VTI1A, WASHC4, WDPCP, WDR26, WDR37, WDR70, WIPF2, WSCD1, XPR1, YWHAB, ZER1, ZFAND6, ZFP90, ZHX3, ZKSCAN1, ZKSCAN5, ZNF106, ZNF281, ZNF367, ZNHIT1, ZSWIM6, ZYG11B

Down-regulated or lower (500):
ABCC1 ABCC2 ABCC3 ABCC4 ACTN1 AGFG1 AGR2 AKAP12 AKR1B10 AKR1C1 AKR1C2 AKR1C3 AKT3 ALCAM ALDH1A1 ALDH3A1 ALDH3B1 ANK3 ANKRD11 ANP32B ANXA1 ANXA11 ANXA2 ANXA4 AOPEP
AP2B1 APP APPBP2 ARHGAP11B ARHGAP18 ARHGAP24 ARHGAP26 ARHGAP5 ARHGEF28 ARID1B ARID2 ARID4B ASAP1 ASH1L ASPH ASPM ATE1 ATM ATP1B1 ATP2A2 ATP2B1 ATRX ATXN1 ATXN2 ATXN7L1
AVEN B4GALT1 B4GALT5 BABAM2 BAZ1B BAZ2B BCL2L1 BCL9L BICC1 BICD1 BIRC6 BLVRB BMPR1B BMPR2 BPTF BRAF BRCA1 BRIP1 BTBD7 C5 CA12 CACNA1D CACNA2D1 CAMK2D CANX
CCND1 CCND3 CD44 CDC42BPA CDK6 CDR2 CENPF CFDP1 CHD3 CKAP4 CLIP1 CLIP4 CMIP CNTN1 CNTNAP3 CNTNAP3B COL5A2 COX8A CP CPLX2 CPPED1 CPT1A CSE1L CSGALNACT1 CTBP2
CTCF CUEDC1 CUX1 CYP24A1 DAPK1 DENND1A DENND5B DHDDS DHRS3 DHX9 DIAPH2 DLG5 DNAJC7 DNM1 DOCK1 DOCK10 DOCK5 DSCAM DSG2 DSPP DST DSTN DTL DUSP16 DUSP4
DYNC1H1 ECPAS ECT2 EDN1 EFNA5 EGLN1 EHBP1 EIF3A EIF4G1 EIF4G3 ENO1 EPB41L1 EPHX1 EVA1C EXOC4 EXOC6 EYA4 FAM107B FAM13A FARS2 FBXO17 FGA FGD6 FGFR1 FILIP1
FN1 FNDC3B FOXK1 FOXP1 FRMD3 FTH1 FTL GALNT15 GAPDH GBE1 GCLM GCNT2 GCNT3 GFPT1 GLIS3 GNAQ GNB1 GNPDA1 GPC6 GPCPD1 GPHN GPR39 GPRIN3 GPX2 GRAMD1A
GRAMD1B GSR GTF2I GTF3C2 GULP1 HDAC8 HDGF HECTD1 HECW1 HELLS HIF1A HNRNPU HNRNPUL1 HSP90AB1 HSPA9 IGF1R IGF2BP1 IGF2BP3 IGFBP4 IL1R1 IPO7 IQCB1 IRS2 ITGA3 ITGB1
ITGB5 ITPRIPL2 JMJD1C JUP KANK1 KANSL1 KIF13A KIF18B KIF21A KIFC3 KLF5 KPNB1 KRT18 KRT7 KRT8 KRT81 KYNU LAMA5 LAMB1 LARP1 LASP1 LATS1 LGR4 LHFPL2 LIMCH1
LIMD1 LITAF LMNA LPGAT1 LPP LRMDA LRP10 LRP6 LSM14A LTAP1 LTBR MAML3 MAP1B MAP3K14 MAP3K20 MAP4 MAP4K4 MAP7 MCU MED13 MED13L MEGF9 METTL16 MGST1 MKI67
MKLN1 MLLT10 MLPH MPG MPRIP MSI2 MTHFD1L MTUS1 MUC5AC MUC5B MYADM MYO10 MYO1E MYOF N4BP2L2 NAP1L1 NCKAP1 NCOA1 NCOA2 NCOA3 NCOA7 NCOR1 NCOR2 NDUFAF6 NEDD4
NEO1 NF1 NFAT5 NFE2L2 NFIA NFIB NLN NOVA1 NPAS2 NQO1 NR1D2 NR3C1 NRCAM NRF1 NRG1 NRP1 NSD1 NSD2 NUCKS1 OPA3 OPHN1 OSGIN2 PACS1 PAPPA PARD3
PATJ PBX1 PCDH9 PCDHB16 PCED1B PDE10A PDE3A PDE4B PDE4D PDE7B PDE8A PDGFD PDIA4 PDLIM5 PDXK PER2 PHACTR2 PHACTR4 PHC3 PHF21A PHGDH PHLPP1 PKN2 PKP4 PLA2G4A
PLCB1 PLCE1 PLCH1 PLEKHA5 PM20D1 PMEPA1 PON2 PRKCA PROCR PRRC2B PSD3 PTGR1 PTMA PTPN12 PTPN4 PTPRG PTPRJ PTPRK PTPRM PUM2 PUS7 QSER1 RAB10 RAI14 RBFOX3
RBM39 RBM47 RBMS1 RBPMS REV3L RFX7 RHOBTB1 RHPN2 RICTOR RNF145 RNF213 RPAP2 RPH3AL RPRD2 RPS19 RPS6KA3 RPSA RRBP1 RSF1 RUSC2 S100A10 SCAF11 SCMH1 SEC23A SEMA3C
SENP6 SEPTIN9 SETBP1 SETD2 SETD5 SFXN5 SH3D19 SH3PXD2A SHANK2 SHLD1 SHLD2 SHTN1 SIK3 SIPA1L3 SLC12A2 SLC22A3 SLC23A1 SLC25A13 SLC25A2 SLC35F3 SLC3A2 SLC7A1 SLC7A11 SLC7A5 SLTM
SMAD2 SMAD3 SMAD6 SMARCC1 SMARCC2 SMIM44 SMURF2 SOS1 SPATS2 SPATS2L SPPL2A SPTBN1 SRGAP1 SRSF4 ST6GAL2 STAG2 STRN3 SUCLG2 SYNE2 SYNJ2 TACC1 TACC2 TAOK1 TBC1D5 TBC1D8
TBL1X TBX18 TCF12 TCF7L2 TEAD1 TET3 TFPI TGFBR2 THSD4 THSD7A TKT TLE1 TM4SF1 TM4SF20 TM9SF3 TM9SF4 TMCC1 TMEM245 TMOD3 TMPRSS4 TMSB10 TNFRSF1A TNPO1 TNRC18 TNRC6A
TNS3 TOP2A TPD52 TPM4 TRIO TRIP12 TRPC4AP TRPM7 TSPAN14 TTC17 TTC28 TTC7A TUBA1B TUBB TXN2 TXNRD1 UBE2E1 UBE2E2 UBE2R2 UBR5 UCK2 UGDH URI1 USP34 USP47
UTRN VEZT VGLL4 VIM WDFY3 WDR43 WIPF1 WWC1 WWOX WWTR1 XPO1 XRCC5 YAP1 ZBTB20 ZBTB38 ZCCHC10 ZFHX3 ZFR ZMYM4 ZMYND8 ZNF207 ZNF609 ZNF644 ZNF652 ZNRF3
